Organism: Homo sapiens
Source: Enrichr library LINCS L1000 Chem Pert Consensus Sigs
Set type: genes differentially expressed after treatment with a drug or compound
Resource: https://maayanlab.cloud/sigcom-lincs/#/Download

Up-regulated or higher (241):
FEZ1, SEL1L3, ZBTB43, POGK, MTHFD2, CEMIP, TLR4, PFDN2, PHLDA1, WIF1, UPP1, DUSP3, ATF3, TRIM29, TRIM22, FBN2, OGFRL1, TGFA, IL4R, RAB11FIP1, DDIT4, XPOT, CXCL8, TGIF1, SOCS2,
PLK3, IL6, CCDC90B, CREB5, GRAMD2B, NBPF10, JUNB, ZEB2, WEE1, PLAU, SLC7A5, NFIL3, PSTPIP2, LARP6, IRF1, CLDND1, GEM, PLPP2, AMOTL2, PLK2, BTG2, GTPBP2, EIF1B, NAMPT, EIF2S3,
ZNF12, ANKRD11, TRIB3, XBP1, PMAIP1, NRBF2, IER3, SHMT2, ETS2, HBEGF, MCL1, GSDME, ADAMTS5, AREG, TNFAIP2, ZBTB18, OLFML2A, HSPA13, CXCL2, EGR2, GSAP, SLC7A11, PPP1R15A, ANXA3, EIF5,
SPRY2, SESN1, CX3CL1, TP63, MEX3C, ANO1, PDGFRA, PTX3, FDXR, ANXA1, RPL36, ZCCHC8, PTN, JAG1, CYP26A1, ZMAT3, FAS, PTGS2, RGS4, RCAN1, RCN1, IL1A, ALDH1A3, INHBE, PDP1,
PLAT, BHLHE41, CBS, TP53BP2, FZD6, RAB9A, SOX9, SERTAD2, SLC3A2, ARHGEF2, ATF4, COLGALT2, PER2, ATP2B1, SLC7A1, WDR41, ZNF140, DNAJB9, TBX2, MICALL1, TIGAR, PTPRE, FGF1, ATF1, ICAM1,
SAT1, EREG, RGCC, STC2, F3, INHBA, DDIT3, COL4A5, LAMB3, PPP1R3C, G0S2, SLC31A2, TOB1, FHL2, SIK1, DUSP4, FGF2, BIRC3, DUSP14, DUSP5, PDGFA, ITGAM, CDC42SE1, SLC48A1, IER5,
TP53, CSTA, LAMC2, ASNS, VEGFA, FOSL1, SIRT1, DDB2, EPHA2, ALOX5, VGLL4, MICAL2, RNF19B, CHAC1, SLC30A1, BEX4, CDKN1A, KLHL2, MME, DRAM1, NFKBIA, DKK3, AEN, COL15A1, MAP1LC3B,
GALNT12, PSAT1, BCL2L1, TNFRSF10B, GPM6B, IFRD1, AZIN1, INPP1, TSC22D3, KLF4, CD9, EIF1, BTG1, BTG3, CSGALNACT2, MXI1, STK38L, KRT7, DUSP10, RPS27L, TICAM1, IL15RA, DUSP6, NCF2, PHLDA3,
PLAUR, PDCD4, GDF15, MID1IP1, JMJD1C, SDC4, LGR5, LMO4, CXADR, ZFP36L1, CD55, CHIC2, HOXB6, NUPR1, TSKU, HERPUD1, THAP12, TRIM8, CCNB1IP1, ANKRA2, PPIF, RIPK2, PCK2, JAM2, BIRC2,
LIF, BACH1, MAFF, GADD45A, CEBPG, PRNP, BMP2, TNFAIP3, CSRNP2, MKNK2, KRT18, KRT17, UFM1, ADO, RELB, APOL6

Down-regulated or lower (243):
TSPAN13, CENPE, FAM8A1, CDCA8, PKM, AKR1C3, MMP9, MRPL12, CXCL5, RRM2, NARF, ALDH1A1, BUB1B, BUB1, CPVL, HMMR, CDCA3, NPY1R, ZC3HAV1, UBE2C, ANXA6, GINS1, IDH2, OIP5, RACGAP1,
DHCR24, SLC25A1, TMEM135, KIF15, MCM6, TOP2A, SERPINA3, KIF18B, IFIT1, LPCAT1, ASPM, KIF23, SLC26A2, NR2F2, CENPF, DCXR, GPX3, ESPL1, MCM10, NHP2, PCOLCE2, TBC1D16, NDC80, TMEM214, C1QA,
NELL2, TROAP, IFI6, HJURP, CDC25C, CENPX, PLIN2, BCL11B, RPA2, POLG2, SPC25, HMGCS1, MAGEA3, UGT2B17, AK4, SPAG5, PON3, CHI3L2, NUSAP1, OLFM1, TTK, DNAJC12, ACOX2, CDK1, CHEK2,
KPNA2, ATP1A1, TACC3, CIT, ISOC2, FCGBP, SMC4, KIFC1, LSS, KIF4A, NHERF1, FOCAD, CA12, DHCR7, TSPAN4, DAPK1, MAGED1, SCD, CTSA, CD14, PRPF31, ATP1B3, BAG3, DDX39A, MCOLN1,
DEPDC1, INSIG1, CKAP2, MYH10, HSPA1A, UBE2S, CDC20, PTTG1, EEF1A2, SHCBP1, HSPA8, PIMREG, VRK1, ADA, KIF2C, FRZB, AQP3, EDNRB, CKS2, REEP1, C3, AKR1C2, PRKCB, CALR, S100A8,
TPM4, FAM114A1, CENPA, IMPA2, DARS2, KIF20A, TMSB15A, JPT1, FUS, QPRT, TUBD1, CHRDL1, PTMS, AURKA, PLK1, ANP32E, MRTFB, PLA2G2A, AKR1C1, PRC1, TIMP3, GTSE1, TBCD, SEC13, LPIN1,
EMP2, METRN, TFPI, MCM3, SERPINF1, NME4, SPTAN1, BIRC5, TK1, SELENOP, PAFAH1B3, KLHDC3, BCHE, KIF22, MALL, MKI67, NT5DC2, CAV1, UBAP2L, COLEC12, KIF14, JMJD6, ARL6IP1, NDNF, NUCB1,
S100A9, CDKN3, AEBP1, GUCY1A1, CCNF, TNNT1, CP, FASN, IGFBP4, AURKB, ENPP1, PSRC1, CDC25B, E2F8, LMNB1, NCAPH, LBR, DLGAP5, GINS2, GPSM2, CHL1, KIF18A, MTUS1, C1QTNF3, PCSK1N,
MAGEA6, FADS2, HMGB3, FN1, NEK2, CCNA2, LDHA, MAD2L1, CEP55, ATAD2, SNRNP25, LMO3, POLE2, ERI3, NEIL3, LAMP5, SSR3, NCAPG, PSMD1, FOXM1, SQLE, HMGB2, CCNB2, WT1, HSP90AA1,
TRIP13, TNC, ENO1, PBK, STMN1, TPX2, LPAR6, KIF11, DNTT, ST6GAL1, CHGB, SPTBN1, ANGPT2, COL4A2, KDELR1, EZH2, CCNB1, NCAPG2

Set: Pyrvinium-Pamoate
